# CPC013 NPC 24H-s1040-10.0

Organism: Homo sapiens
Source: Enrichr library LINCS L1000 Chem Pert
Set type: genes differentially expressed after treatment with a drug or compound
Resource: https://clue.io/

Up-regulated or higher (134):
RASA1 NPEPL1 MAP2K3 FAM234B FAM50A CEP76 NOSIP CTNNAL1 RERE ITSN2 PIP4K2A MLEC DNMT1 OCEL1 NPAS1 UBQLN2 ICOS ARHGAP11A PAX8 CDH3 CCL25 PPP1R14B YME1L1 SLC27A3 TBC1D9B
CTF1 GFI1 SOX11 ADSL HSPA1L TACC2 KLHL9 TJAP1 APMAP SFRP1 PRX SGCB MVB12B CREB3L1 MDN1 TRIM13 IL16 MLNR PHKA1 QTGAL TNFRSF11B LAP3 CDT1 AOX1 NRXN2
ATP6V0E1 SLC25A13 DMWD DECR2 PRPF4 ADRA1A TBC1D1 WSB2 CAPZB GMPPA OASL CYP2W1 COL8A2 PMAIP1 REEP4 JMJD7 RREB1 PKLR PRKX PSORS1C2 CROCC ATP1B1 ASRGL1 RBM15B RPAP1
PPP2R5D RPA1 CDHR1 NPR1 PRKAG2 HUNK NOC2L HADHA SERPINB13 CREB1 XPNPEP2 KLF9 WSB1 NFIB MIS18A AAMDC CYP2E1 ZKSCAN5 WNT7A CTRB2 TSKU CCL18 APAF1 KCND3 KCTD12
TMCC1 CDC14B RRP8 JUN SMNDC1 DICER1 CPED1 KDM4B UBR7 CCDC25 GSAP IFNGR1 MPZL1 GNL3L H2BC8 SNU13 APIP OSM ACAA2 ACOX3 BTF3P11 THAP11 NUDT9 COL4A6 HNRNPF
ITGA7 POGLUT2 ERLIN1 ARFGAP1 HOMER2 KBTBD11 ADH5 CCDC30 PPARG

Down-regulated or lower (91):
ABCC3, ABCE1, ABL1, ADAR, ADCK2, ADCY1, ADCY2, ADGRB3, AKR7A2, AKT1, ANAPC5, ANXA11, APOE, APPBP2, APRT, ARHGAP28, ATF7IP, ATP6V1D, ATP6V1F, BAHD1, BCL7A, BHLHE40, BLCAP, BTC, C1orf56,
C2orf72, CA12, CADM4, CALR, CBFA2T2, CCND3, CD27, CDC42BPA, CDK2, CDKN2D, CHMP6, CLDN7, CLEC7A, CNOT4, CNPY2, COL10A1, CRISP3, CRK, CSH1, CSPG5, CYP1A1, DCUN1D4, DIAPH1, DKFZP547G183, DNAJC1,
DNAJC9, DRAP1, ECPAS, EED, EIF5A, EPM2AIP1, ETS2, FAM114A2, FAS, FLAD1, FOLH1, FOXO3, GGA2, GHRHR, GNL3LP1, GOLGB1, GPRASP3, GTF2H4, HFE, HMGCS1, HNRNPL, IGFBP6, IKBKE, KIAA0319L, KIFBP,
MSH6, NTRK2, PIK3R4, PPIB, PTK2, RC3H2, RETREG2, RPL39L, RPS6KA1, SBSPON, SPP1, TEDC2, TGFBR2, TSPOAP1, UTP25, ZNF862
